CEP57
Homo sapiens, Harmonizome dataset CM4AI KOLF21J CRISPRi Gene Perturbation Atlas

centrosomal protein 57kDa. This gene encodes a cytoplasmic protein called Translokin. This protein localizes to the centrosome and has a function in microtubular stabilization. The N-terminal half of this protein is required for its centrosome localization and for its multimerization, and the C-terminal half is required for nucleating, bundling and anchoring microtubules to the centrosomes. This protein specifically interacts with fibroblast growth factor 2 (FGF2), sorting nexin 6, Ran-binding protein M and the kinesins KIF3A and KIF3B, and thus mediates the nuclear translocation and mitogenic activity of the FGF2. It also interacts with cyclin D1 and controls nucleocytoplasmic distribution of the cyclin D1 in quiescent cells. This protein is crucial for maintaining correct chromosomal number during cell division. Mutations in this gene cause mosaic variegated aneuploidy syndrome, a rare autosomal recessive disorder. Multiple alternatively spliced transcript variants encoding different isoforms have been identified. [provided by RefSeq, Aug 2011] (NCBI Entrez Gene Database, 9702)

Set type: gene perturbation
Association: gene-gene perturbation associations by differential expression of gene A following perturbation of gene B
Measurement: gene expression by RNA-seq

Increased expression (221):
FPR2, PRELP, CNTNAP4, PCDHGB3, SPDYE4, DUSP16, FOXR1, SLC15A4, FETUB, LRG1, SERPINA12, SLC26A4, FAM153A, COL19A1, CST11, ZACN, MYBPHL, ZNF503, PROKR1, CHRNG, MS4A4E, OPRL1, DOCK6, SSTR3, ADH6,
CSNK2A3, SPACA3, NWD1, ZNF804B, SLC10A6, TIE1, LHX6, DBH, BHMT2, NAA11, GPR21, CA1, RFPL2, ADAMTSL5, DEFB124, C1QB, CD68, OC90, GFRA4, NRGN, CIROZ, GBP3, LTB4R2, MYH4, VN1R2,
STMN4, PKD2L1, SMLR1, SLC1A2, APOBEC3A, TMOD4, CLXN, REELD1, CIMAP1B, LOC124902436, GNG5B, H4C14, AKAIN1, H2BW2, RNF227, CABCOCO1, RASD1, TSPAN8, GPR37L1, TFEB, GOLGA7B, SLC22A25, THPO, CYP2F1, VIT,
RHOXF2, GDA, OAS2, BHLHA9, CFAP45, CSAG3, MS4A5, DLK2, PNPLA1, PHLDB3, CELA2A, GSC, MYOT, PRR18, NKX2-4, MAB21L3, EDN2, PLA1A, RGS13, C8orf89, MRLN, FSHR, ABCB1, FGR, ZC3H12D,
MORN5, APOB, FBXO39, DMRT1, MPZL2, TMEM150B, CIDEA, C11orf97, CRYBB2, GABRR2, TREH, CGB7, CPA4, PCDHGA2, AGXT2, SEC14L3, SLC6A13, CD52, CHI3L2, HPX, P2RX6, IL21R, MAP3K19, NANOGNB, CXCR6,
MAGEB17, LPO, PIK3R6, ARGFX, OR4D1, PPP1R27, DRC7, FRMPD2, SSX3, PGM5, MMP12, IL32, DNAH8, GPR17, BHLHA15, TMIGD3, OR52N2, POPDC2, ART1, ASAH2, LCP1, SLC7A4, SP100, TULP2, OR13G1,
SH2D1B, SYNGR4, NKX6-2, SIGLEC15, CHRM4, KCNA2, PATE2, APOL3, SCN3A, C16orf54, POMGNT2, SEC23B, FMO3, PSD3, ACTN1, VWCE, BNIPL, MCAM, CHD1, MYO19, SAT1, GRB2, TCEAL8, EBF3, MAP9,
ATAD2, PELI1, CBLN1, RUSC2, PPFIBP1, PTPRM, PTGFR, BBOX1, MED4, PCDHB2, SPINK2, NUDCD2, PRMT6, ZSWIM7, ATP1A2, ADAM8, PFN2, DGAT2L6, EFHD1, SARS1, IDH3A, TANC1, TENT4B, HCN2, TFPT,
HTR3E, ABHD3, RPL36, TRPC4, LOXL1, GDI2, DNAJC15, CNTRL, RRAGB, IPO7, PIP4P1, RUFY2, MAP3K4, FBXO22, SRP72, IGSF5, BAG3, MXRA7, COQ5, IRX2, ZNF707

Decreased expression (122):
TUSC2, RAP1GAP, C20orf203, L3MBTL3, FOXO6, SYCE3, LGALS14, LIMS2, CEP57, NCOA1, ZBED6, PRB3, DRICH1, TMPRSS11D, PURB, TMPRSS11F, ZNF324, OCA2, IFI16, SH2D7, PTH2, BHLHE40, OR6A2, ITGB1BP2, SPON2,
CHRNA10, MIXL1, C6orf58, RASGRF1, PITX3, EPHX4, PLA2G4B, GCNT3, SEMA3G, HCFC2, CDK20, SCNN1D, BMPR2, SLC25A34, SLC38A3, MLANA, TMEM225B, PF4, DCAF12L2, PCDHB13, OR2A5, POF1B, PCDHA5, CCT7, ZNF175,
TNFRSF8, TERF1, CXCL5, PNO1, BRPF3, LYSMD4, ZWINT, ADRA1A, LRRC19, CDH12, ZNF232, IFT57, RNF138, CHAF1A, IRF3, TAC4, ARL11, FAM43A, TMEM167A, FRMD1, ALDH1B1, THEM4, CCDC85B, TOM1, CAMKV,
ABCB7, SPON1, SNAP91, PNMA6A, TM7SF3, TOB2, SPMIP8, TMEM213, SPATC1, CFDP1, LZTS3, GAR1, DPY19L4, IKBKG, EDEM3, TNRC6A, BLVRB, CNOT7, SLC25A3, SH2D2A, SET, GALR1, ISCU, PPP1R1B, PXK,
PCDH20, TRMO, MROH6, PHYHIP, ACP5, KCNQ5, VPS36, NENF, KCTD11, GSR, RTBDN, SLF2, CITED2, NSFL1C, RNF208, ITPR1, TRNP1, MATN2, RIPK1, TMCO4, BCAS4, FHIP1A
